Organism: Homo sapiens
Source: Enrichr library LINCS L1000 Chem Pert
Set type: genes differentially expressed after treatment with a drug or compound
Resource: https://clue.io/

Up-regulated or higher (9):
APOA1, BTF3P11, CDK16, HAB1, KIF18B, MNAT1, NR4A2, PRDM4, PTMA

Down-regulated or lower (23):
AGK, AICDA, AKAP13, APBA1, ARID3B, ATP5MJ, BMP7, BTD, CACNB1, CARMIL1, CCKAR, CHD7, CRBN, DOCK6, EDNRB, FUBP1, GP2, LYRM1, MELK, PHKG2, REX1BD, TERF2IP, TRMT5

Gene set: CPC014 HA1E 6H-a3145-10.0
